Organism: Homo sapiens
Source: Enrichr library RummaGEO DrugPerturbations 2025 (part 1 of 2)
Set type: genes differentially expressed after treatment with a drug or compound
Resource: https://rummageo.com/

Up-regulated or higher (1576):
MAP10, DACT2, SPATS2L, C6orf89, SERPINB9, EMB, CRLF3, STXBP2, ZNF195, TNFSF9, IGFBPL1, INO80D, NAT8, KDM6A, TM6SF1, ARIH1, CBLL1, CMTM7, RHPN2, UPK1B, EIF3B, TMED2, VWA1, TTLL7, XRRA1,
SLC35F6, PLEK2, PTGDS, TBX19, PSMD4, C8orf88, SAR1A, PI4K2A, TSPAN13, LARP6, C10orf88, POPDC3, RAP2C, SLC30A1, SELENOS, DIAPH2, ZPR1, PSMD12, RNLS, CARS1, SFTPA2, TBC1D12, GPHN, SLC9A7, ULK2,
NRARP, ZNF185, CYSTM1, SVIL, CCNB1IP1, ACP7, CEP57L1, PDCD2L, PDIA5, KCNK6, RELA, PPCDC, RBPMS2, PTER, JKAMP, RIOK3, CLASP1, HSPA4L, GALNT6, NKX6-2, SDR16C5, EPS8L1, BYSL, DCUN1D3, SSPN,
ZNF268, UBE2Q2, CHRFAM7A, SYCP2, CLDN4, MYO7A, TMEM220, KL, NOC3L, POLR2D, SPAG9, RNF19B, UBE2Z, FAM24B, MSL3B, HMGA1, DNAJA4, ZDHHC18, RCOR1, C3orf52, TMEM216, MX2, SHOC2, APOE, VPS37B,
RNF115, ZDHHC17, CD2AP, DBNDD1, EFCAB13, MISP, CPNE8, HS6ST2, PPM1B, FAM221A, BSDC1, PCSK1N, CENPV, PRDM8, AAK1, KCNK5, EFNA5, PLEKHG2, NFKBIL1, COPS2, MSLN, ZXDA, KRR1, SNX14, FAM241B,
TWNK, SLC6A17, H2AC25, SPINT2, NRAS, INTS6L, CEP126, HSD17B12, TSSC4, TMC7, HMOX1, WDR26, GOLGA8B, CXADR, SLK, ISG20, RNF182, LRIF1, TM4SF1, UBE2M, LURAP1L, TRIP4, BTBD10, MYNN, CCT6A,
TBC1D15, SLC29A2, POLR3C, CDR2, LMCD1, SOWAHC, TFDP2, PDLIM4, DNAJA1, HOXC12, SNRPN, GDAP2, TAF4B, DHDDS, PALD1, ADPRH, GNA15, THBD, FOXK2, SERPINB1, FBL, UBASH3B, SENP6, ZNF518B, UTP25,
RDH13, SDR42E1, GDA, ZNF165, ZNF215, PERP, BARX1, CRACD, IFNL3, RNF217, PRG2, HOXB5, TNFRSF18, SAP30BP, FOXO3, MICA, SYNGR3, DSC3, ENOPH1, TRIB3, TTC39A, NFKB2, PPP2R5B, KCNQ5, RARS2,
NFASC, ASAP2, SLC60A2, ORC3, ABCA3, USP43, SLC12A6, GSTO2, MARK3, FAM220A, HHEX, SMC6, ECHDC3, ZFAND4, PSTK, CAMK2G, ZMYM5, NALF2, CACUL1, TPPP, PGF, USP14, CNBP, HOXB6, SCUBE3,
SRP54, NGRN, MSRB3, SEMA3E, SH3RF1, ADNP2, ACOX1, TAFAZZIN, RHOD, MYL9, ELOVL7, HSPA2, SPATS2, HMGA2, TSPAN5, FBXO27, MID2, VCP, BLMH, TOX4, NUMB, SUPT3H, FYTTD1, MARVELD2, SATB2,
QRSL1, PSMC1, ERC2, SOX17, ZFYVE28, RMND5B, C1orf115, NCKAP1, ZNF277, CA13, MAP7D1, ANKRD18A, RBMX2, TRPS1, RRAGD, PPY, TWF1, PTP4A1, RNF10, CACNG6, YPEL5, CEP70, ZNF568, ZNF222, LAMP3,
KRT18, STK38L, CHRNA4, E2F6, TEX10, PREB, CCDC50, SLC6A15, PPP1R13L, KCTD5, MTRF1L, MYADM, DERL3, BAIAP2L1, RHBDD1, ITGB5, CTTN, GOLGA7B, ARHGAP4, ZNF518A, KLF4, PLD6, ETS2, ACOT4, TSPAN15,
EIF3J, SEPHS2, RIOX1, SMOX, ZNF546, PNKP, MMP16, FIBCD1, RNF38, SIK3, GLDC, SLC35F3, TMEM217, PRSS22, CCN2, SH3GLB1, KAT7, HYLS1, SLC25A2, CLDN1, KLHL5, YKT6, MAPK6, SCNN1B, ZNF674,
SYT17, KLF14, PPP4R3A, UBQLN1, GOLGA8A, PON3, DLGAP1, DRAP1, APTX, TMEM151A, KLF11, ZNF354A, RTN4, PICALM, ZNF239, MRPS34, ULK1, GAN, NEURL3, PRDM2, ADGRG1, RAB10, PDLIM1, DLL3, N4BP3,
GNB1, NME5, DMAP1, TGIF1, DPF2, KCNK15, CYB5R1, GCC1, MARS1, ENTR1, HSPA1A, HMX3, AKIRIN1, NFIL3, PITHD1, FBRSL1, MYO1B, NCEH1, FXR1, CEP55, GRHL1, FANCG, CRYBG1, HSF1, OSBP2,
FAHD2B, NKAPD1, CAPN12, CCT2, MARCHF5, RASGRF2, CAV2, VDAC2, SINHCAF, UBXN4, ZBED5, MTHFD2, HSPH1, PCDHGA5, MLF1, GALP, OSBPL10, HOXC6, VTI1A, MAPK13, ASIC2, UBE2R2, STK26, CNOT3, DRC10,
ITPKC, ANP32E, STK32C, CNNM1, ZC3H15, NUS1, HOXB7, STAT5B, ACTN4, MICAL1, TBC1D30, UBE2K, PLAAT1, LAMC3, IKZF5, BARX2, IMMT, WDR45B, TOR4A, EOMES, ECEL1, DEDD2, DIRAS1, ZNF558, KRT8,
KMT5B, ZNF595, SOWAHB, CYBA, TCF7L2, OFD1, TRPV2, GATA4, APBB1IP, RRAGC, ALPG, DGKE, THNSL2, LIMS2, FAM177A1, EREG, ICA1L, DNM1L, HERC4, RSAD2, MYG1, NAP1L1, PPP1R15A, CYB5R4, JAG2,
ARHGEF16, ARHGAP29, HOXB9, NGFR, FSD1L, SOCS6, FZD9, TNFRSF11A, IER3, EPB41L5, CGAS, ZNF527, GNE, RNF149, TVP23C-CDRT4, ZFAND3, RNF128, SNX24, ATF3, AREG, NT5E, MCTP1, H1-0, CYP20A1, HENMT1,
USP48, LRRC8C, PPP1R11, INO80B, UBE2E1, RPS6KC1, ATG4A, DAW1, CEP83, BEGAIN, HSPA1B, GSTT1, ISYNA1, PEAR1, ZNF677, MISO1, BTG1, TAF1D, UBE2D4, IFIT2, ATXN2, TOM1L1, SPNS2, UBC, CBFA2T3,
TUBB6, SEC63, TSPYL1, B3GALNT1, GARS1, LTBP3, TUBE1, JAM3, SLC35F2, ZNF391, ZNF787, FOXK1, PADI2, BAG2, EVPL, LATS1, YWHAQ, WNT7B, CYB5R2, POLL, GPIHBP1, RAB3D, NAA50, PLBD1, LRRC37B,
VAMP7, TNK1, DNAJB1, ZNF84, C19orf33, RANBP9, CPM, EID3, CTBP2, EZR, CDKN2C, PKP3, ANKRD39, ABLIM1, CABYR, FOXC2, DDX56, IRF7, RMND5A, CCND2, CHORDC1, SGTB, MMACHC, ZNF579, SESN2,
RGPD1, CCDC174, PHKA1, RBM3, ZFAND2A, GRIN2D, EPOP, KPNA5, IGF2BP1, PRAME, NOLC1, NRIP3, TOX2, COX19, HSPA9, HUS1, GJD3, RTKN2, TCEA1, SFXN4, ASAH2B, ZNHIT6, MTO1, PTPN3, NOCT,
PLEKHH2, ZDHHC4, SGPL1, NETO2, RBM24, GAB2, ZNF229, TAF1B, XK, LYAR, GPRIN2, ARHGEF35, PDGFB, NES, PDE6B, NRBF2, CACNG8, RHCG, MFGE8, LSR, PDRG1, MAP7, DDIT3, CASC3, ZNF583,
RUBCN, ATF7IP2, ZBTB10, IL18, MYEF2, MIMS1, IL33R, RAB5A, LIN28B, COXFA4L3, C12orf56, CLDN3, GFPT1, GALM, DNAJC17, AZIN2, BCL7A, ZNF761, VAMP8, GAB3, AFDN, STX2, SH3D19, SLCO1B3, TSPYL2,
MTFR1, PCDHB16, WDR43, GCFC2, PRKAA2, PSAT1, IRAK3, GABARAPL1, GNPDA2, HID1, TDRKH, STYK1, DCTN2, UBALD2, CCDC59, LPAR3, ZCCHC8, PLPPR3, ARL4A, RIOK1, BMP8B, GADD45B, AGO3, IDE, CLDN23,
MTRR, TTC28, IRS2, STX11, EPS15, CCDC120, AP3M1, TSPYL5, HAPSTR1, CCT4, KLF6, SEPTIN10, PDE3B, RABGEF1, GRB10, ARL13B, RIGI, DDI2, SPRY2, ZNF697, CD70, DNAJB6, ARL4C, SRP68, LACTB2,
YWHAG, TTC7B, PDZD8, VWDE, CA8, TM9SF3, BICDL1, HSF2, PAFAH1B2, CCDC6, BORCS7, IRF2BP2, MAPK8IP2, B4GALT6, ZFP36L2, CRIP2, HEYL, ADGRB1, PAQR5, RADX, ZNF641, ZCCHC7, USP11, RAB6A, QNG1,
ATG5, ABRAXAS2, GPBP1, CRABP2, SNX9, GALC, PALM3, B3GNT7, ZNF449, SULT4A1, CDIN1, KSR1, CDK17, RPP25, PSMD2, KCNQ2, SLC19A2, RRN3, RIMS4, TPD52, TSC22D2, XKR9, SIGIRR, THSD4, SF1,
RHOF, UBE2J1, ZNF383, ULBP1, RAP1B, CFAP73, EHD4, APOOL, RPS10-NUDT3, SERAC1, MPV17L, PWWP2B, MUS81, ERO1B, CCDC8, CDCP1, ZXDB, CDK7, PDE10A, ZUP1, SERP1, PLAGL1, ADAP2, RAD23B, IFNL1,
LDLRAD3, ADRM1, PRMT5, EOLA2, ZNF711, KHDRBS3, PODXL, DDX19B, SERINC1, DDX43, NTSR1, EMD, RAP2B, SRGAP1, ARHGAP26, TTC27, ANXA7, YES1, ZNF805, APLP2, FAM241A, SARS1, RPF2, MMGT1, TUBB2B,
RIMKLA, PGAP4, MAP9, ALDH1L2, RAB33A, TIMM50, DLGAP3, MFAP2, DYNLT3, BEX4, ZNF780B, CREB3L4, NPW, IFNL2, GPRC5A, PTK6, ELFN1, TRNP1, GATA5, SLC41A2, ZNF329, NFIA, PABPC1, RETREG1, CCDC181,
AKT2, ANPEP, DDAH2, PSMC4, OASL, SLC16A5, TRIM39, ARHGAP27, NHLRC1, NRROS, SLC6A8, PPP2R2C, RHOU, EGFLAM, ODF2L, RBM11, PTPRH, PKN2, PPP1R12C, UCK2, GAREM1, SMAP1, DDX50, UAP1, AAGAB,
RUFY2, PRPS1L1, WBP2, NACAD, CEBPG, NBPF1, ZDHHC21, MAFF, PLEKHG1, CKB, TCF7L1, TRMT61A, TLCD1, VIM, SUZ12, YBX2, PSMD14, PPM1E, HSPA6, PBX3, SBDS, CX3CL1, DYRK1B, COQ10B, TBC1D25,
TMEM156, DUSP12, OTUD5, TYW5, FAR2, FGF11, RASSF1, PRRX2, ARMCX4, HERC5, RHEBL1, CAPNS1, PLS1, MAPK8, STPG1, TSR2, IGF2BP2, MICALL1, ARMCX5, PRR13, CSNK1G3, ZNF628, ZNF829, ERO1A, RND1,
P4HA3, SUPT7L, VRK2, H2AJ, IQCB1, PPP3R1, CDX2, AGMAT, PRKAB1, PLEKHF2, GATA2, NTS, GIPC3, EPB41L2, SLCO4A1, RIPK2, FAM135A, EIF5, KLF16, RPAP3, ASDURF, AKIRIN2, PRKACB, PSMD11, BZW1,
ZNF605, KPNA4, CHDH, MAP2K1, MAP3K10, BTNL9, PODXL2, YY1AP1, TARS1, ZNF770, NAP1L2, LPAR2, CLTB, GOLT1A, GNL2, SP2, CIB2, NFXL1, FUT4, FYRD1, TBX18, LPIN3, NIFK, PA2G4, MIPOL1,
DUSP15, MCU, TES, MTMR9, PLEKHA1, OLFM2, BMERB1, TPCN2, SLC7A8, NFATC1, DDIAS, DDAH1, LOC102724023, LAMC2, SPAG1, CCL5, GABBR2, LARP4, FRMD5, SOCS3, SCO2, VPS26A, GLB1L2, IBTK, LZTS1,
KLC3, SACK1G, TMEM120B, FAM222B, PAPOLA, SLC52A3, ATAD3B, NAA30, WASF1, APOC1, GRID1, SIRT1, SH2B3, F11R, SUDS3, IMPA1, AGTPBP1, GYG1, TUBB2A, USP2, GABPB1, ZNF416, ETV5, VCPIP1, MSANTD4,
RHOQ, WAPL, AKAP12, ADIRF, GNPDA1, ZNF585B, RTCA, ERRFI1, NSUN5, DKC1, MXD1, ZNF587B, CD40, PRSS16, GSK3A, ATP1B1, GJB2, EPS8L2, SQOR, ZNF420, SLC45A4, CHFR, PNO1, REXO2, FOXA2,
NOL9, DHX32, ACAD11, TXNL4A, EXPH5, GRHL3, ESRP2, BAG3, NUDT13, MAP1B, LGALS8, SLC48A1, DDIT4, NHLRC2, LUC7L2, OPRD1, TRIM6-TRIM34, PTPDC1, SH3RF2, MALL, FMNL3, ANGPTL4, SORBS1, LRRFIP2, WTIP,
ZNF875, ZNF365, MATCAP2, MYEOV, ZNF233, ELMOD1, IRAK2, AGFG1, PCDHA11, ZNF140, GRPEL2, ANKEF1, AIDA, MICB, KIAA0319, PARD3, AFTPH, DBNDD2, ANO9, SPINT1, VPS35L, TBP, BMP6, XPOT, SAMD4A,
TBCB, PCDH7, GJA3, BLOC1S3, MUC3B, CFAP46, HSPD1, CTPS1, SHB, CES1, VSIG2, MACO1, TLK2, ZNF529, RTN3, RAB39B, RHOG, FBXO10, RAB7A, POLR3E, EIF4G2, ZNF571, FNBP1L, TMEM185B, ECH1,
PPFIBP2, PCGF6, ITPRIP, FAF1, ZP3, ZBTB44, ALKBH8, CHAC1, CRY1, CCNYL1, RNASE1, HOXB3, PRDM4, OPLAH, ENPP1, MSL2, PSMD8, ITPRIPL1, FBXW4, DUSP6, VSIG10L, CSRNP2, BBS5, EIF3K, MNMIP1,
ZNF214, NIPAL2, C1QTNF12, GHITM, PSMD13, RFK, EPCAM, HNRNPA0, VGF, PLA2R1, TLCD2, HERPUD1, WASF3, STAT5A, ACVR1, MEX3C, ATOSB, OR2A7, DLK2, ICAM1, INTS13, AHNAK2, NR6A1, RYR1, PGAM5,
EIF5A2, B3GNT5, GOLGA6L9, NHSL1, HTR1B, GAREM2, FBXO42, LIN37, PHF7, RASD1, MTRFR, L3MBTL4, ARHGEF3, GOLPH3, USP3, PRXL2A, UBE2E2, DNAJB9, BLOC1S2, SHH, ERMARD, NARS1, CASZ1, RAB21, FUOM,
INPP5A, MYC, FAM120AOS, WSB2, SLC38A1, UPP1, ZNF860, PGAP2, PXDN, NAPRT, SAMD4B, VEGFA, COL9A3, CLPB, TMPRSS2, ZNF202, CPT1A, OSGIN2, UBAP2, CHMP5, ASRGL1, HERPUD2, CALCOCO2, LIPG, CLDN7,
PWP1, JUP, HTATIP2, ARAF, MST1R, DNAJC2, FA2H, HMGN4, ANXA3, TIAL1, ASAP1, CSNK1A1, ZW10, PPP2R2D, GADD45G, TUBB4A, TMCC1, RNF14, ATRNL1, VBP1, SPSB1, P2RX5, EPHX2, LYSMD4, GDF15,
TRIM59, RNF207, MIIP, CCNK, SLC45A1, RPS6KL1, SMPD2, BRD4, GADD45A, FOXQ1, BCL2A1, MAP3K15, GLRX3, FBXO17, MOB2, CD59, INTU, PRKCZ, TCP1, DNAH14, CDKL2, ASCC1, FBXO6, FOS, PPARG,
STRBP, TFAP2E, TLE3, DUSP5, AIFM2, ARHGEF5, ASPNAT, NFKBIB, EEF1A2, SARS2, FGFR1OP2, AP1S3, NCK2, JPT2, TMEM184A, TFR2, PIK3CB, GET4, ECD, FABP5, PSMC6, ARMC8, TTC1, MERTK, PGRMC1,
C5orf63, PXDC1, ELOVL2, WWTR1, ZNF566, ARMCX1, HS3ST6, BET1L, C1orf226, PROS1, MYO6, RNF146, IFIT1, BHLHE40, TMEM144, EPB41L4B, KCNG3, UBE2G1, ERN1, GDI1, STXBP5, KCMF1, LARP1B, REPS1, HES2,
ODR4, MAML3, QKI, CCNJ, CACNA2D1, FAM171B, CWF19L1, SOX21, MYPN, BLZF1, ATAD1, ZNF410, SART1, SLC25A33, FIZ1, SUPV3L1, RBFA, SMU1, HES7, FNBP1, TULP4, FBLL1, JDP2, ZNF780A, NF2,
FGFR4, KRT19, UBA5, AP2B1, SERPINE1, HSPA5, BAG1, IL11, PPP1R14A, PLAU, DUSP8, CLTA, ZNF385D, ATXN2L, STX1A, GCNT2, B3GNT3, HOXC9, MOSPD1, CCNC, TENT5B, H3-7, SPIRE1, SORL1, TCF12,
ZNF146, ZFAND1, SEMA4B, ALS2, DFFA, MED29, SYT1, DNAJC9, PAF1, BCL10, POC5, ZNRD2, PAWR, CHMP2B, SYVN1, VEZT, MREG, TRAF3IP2, F2RL1, NCAPG, LSM14A, KLHL14, CCDC74A, VILL, SKAP2,
TIMM23B, EML2, SIRT2, TACC2, STRN3, CLVS2, ZNF26, GLIS2, ATE1, HTR1D, TMEM62, FHL2, TNFRSF10D, MYOZ3, CPEB1, MOCOS, MAFK, FAM174B, UBXN2A, PCK2, SUPT5H, CD68, SNX10, NUP62CL, MFAP3L,
RAB3IP, TCEA3, SKA1, DNAJB2, C17orf107, SLC4A1AP, CNNM2, CYP1B1, OCLN, ARID3B, HOXB2, CFAP20DC, RMC1, LIPH, C6orf132, CARD18, TJP1, BOK, FAM184A, PCOLCE2, SPRY4, ZNF569, STX7, BHLHE41, CD164,
AHSA1, NPAS2, ZNF639, CREB5, PITPNC1, TESK1, TMC6, CERS6, HSPBAP1, GBX2, TESMIN, EEIG1, EXO5, CHUK, YARS1, CACHD1, ATF4, HAUS2, SNCA, MAP1LC3B, SLC25A19, ASNS, CDPF1, RWDD1, RND3,
KMT5A, DCTN4, PARP6, SMAD2, COL11A1, CNKSR1, MYO5C, SRPRA, GNPNAT1, SFMBT1, SH2D5, PNMA6A, FAM204A, SLC25A21, EID2, FAM50A, RERE, ENOSF1, POLR1E, PCYT1A, ZNF212, WT1, CACNG7, FICD, TCP11L1,
ARSI, LZIC, CEP15, U2SURP, PPP1CB, HBEGF, LIMD1, CCDC91, TM4SF18, UBAP1, CDH15, FAM219A, GARIN2, TMEM41B, DERL1, PLTP, UBA2, FAM199X, KLHL35, ABI1, ADM2, NGEF, UPF3B, SLFN11, CTSV,
DEPDC7, ENPP4, MEF2C, FLVCR2, RORA, TRMT11, CSGALNACT2, DMKN, NOP58, TBXA2R, PHF1, MAP1LC3B2, TAX1BP1, MAPRE3, LRRC8B, WTAP, SHC1, CHMP4C, ZNF543, MDM2, SLC29A1, CAMSAP3, COQ5, RASGEF1A, ZNF354C,
CDK16, ETF1, KIF21A, CHKA, PPP3CB, GSPT1, ZNF296, ZFP36, SENP5, DMRTA1, FZR1, FBLN1, PYCR1, KIF20B, MTHFD1L, ADGRG6, ZNF10, WLS, CHST11, AGR2, PAX2, CCSER2, ECHDC2, OGA, NUP210,
FBRS, TRAPPC6B, WNT9A, FBXO11, SACK1H, LGALSL, SFMBT2, HOXA1, THAP4, CGRRF1, RGS10, TMEM26, RASSF3, FMNL2, GLCCI1, SHTN1, ZFR, TSTD1, PPP2R5E, VAX1, TNFRSF10A, HOMER1, MDFI, DENND2D, FBXO2,
RBP4, KLHL4, U2AF1L4, RPS16, MARCHF8, PGM3, PAK4, PSMD5, NDUFV3, PTPN6, PTPN20, HOMER2, GTF2H1, MXRA8, NSFL1C, KATNA1, CDV3, SPRED2, ASB1, ZNF461, HABP4, KHDC1, HAS3, TFG, SIAH2,
DIO3

Down-regulated or lower (1641):
IL27RA, MOV10, EYA4, ATP10D, HMG20B, ANTXR1, COPG2, TPST2, TBX3, ANKRD29, PHGDH, GLIPR2, KIT, SLC71A1, AKR1B10, TALDO1, C1QTNF2, PRDX2, DPYSL4, ARPIN-AP3S2, SLC18B1, SUOX, CCDC33, GGT7, ADAMTS1

Gene set: GSE142210 9 V 10 PANOBINOSTAT HUMAN
Study: GSE142210
